EPZ-005687
Homo sapiens, Harmonizome dataset LINCS L1000 CMAP Chemical Perturbation Consensus Signatures

Set type: small molecule perturbation
Association: gene-small molecule associations by differential expression of gene following small molecule perturbation
Measurement: gene expression by L1000 assay

Increased expression (2):
INSIG1, MPZL1

Decreased expression (1):
- GAPDH (glyceraldehyde-3-phosphate dehydrogenase)
